Gene list: CPC014 A375 6H-t5212475-10.0
Species: Homo sapiens
Database: Enrichr library LINCS L1000 Chem Pert
Set type: genes differentially expressed after treatment with a drug or compound
Resource: https://clue.io/

Up-regulated or higher (97):
AARS1, AASS, ABCA4, ADCYAP1, ADH5, AFF1, ALMS1, APOOL, ARHGAP28, ARHGEF3, CACNG5, CCND2, CD44, CEP104, CEP76, CMAS, COX7B, CSNK1A1, CUL4B, DCAF11, DDX28, DICER1, DNASE1L2, DTL, DTNA,
DYNC1LI2, EPS15, FAIM, FBXO7, FERMT2, FOXC2, GAPDH, GPR22, HAVCR1, HDC, HDGFL3, HEMK1, HLF, HOMER2, HSP90B1, HSPA1L, IDUA, IFNGR1, IGF1R, IGHM, IL12A, IL16, INVS, IQGAP1, ITGA8,
ITIH4, JPT2, KAT8, KBTBD11, KCND3, KCNQ2, KDM4C, KIF18B, L1CAM, LAP3, LDB1, LOXL2, MAPRE3, MARS1, MELK, MLEC, MYCBP2, NOTCH1, NPAS2, NPHP1, NPHP4, NR0B2, NR3C1, OGT, OR10J1,
OR7A5, PCLAF, PGGT1B, PHGDH, PHKB, PIP4K2A, PPFIBP2, PPP1CB, PPP1CC, PPP2R5A, PRPF18, PTK2B, RNF34, SMYD3, TBC1D1, TG, TLCD3A, TXNRD1, UBQLN2, UTP14A, XPNPEP2, ZNF148

Down-regulated or lower (82):
- ABCC6 (ATP binding cassette subfamily C member 6)
- ABCD1 (ATP binding cassette subfamily D member 1)
- ABHD5 (abhydrolase domain containing 5, lysophosphatidic acid acyltransferase)
- ACAT1 (acetyl-CoA acetyltransferase 1)
- ADAM22 (ADAM metallopeptidase domain 22)
- ADCY2 (adenylate cyclase 2)
- ADO (2-aminoethanethiol dioxygenase)
- AP3S2 (adaptor related protein complex 3 subunit sigma 2)
- ARHGAP25 (Rho GTPase activating protein 25)
- ARRB2 (arrestin beta 2)
- ASGR2 (asialoglycoprotein receptor 2)
- ASMT (acetylserotonin O-methyltransferase)
- ATN1 (atrophin 1)
- ATP8B4 (ATPase phospholipid transporting 8B4 (putative))
- ATXN7L1 (ataxin 7 like 1)
- BABAM2 (BRISC and BRCA1 A complex member 2)
- BCAT1 (branched chain amino acid transaminase 1)
- BLMH (bleomycin hydrolase)
- BLVRA (biliverdin reductase A)
- BTC (betacellulin)
- CCL22 (C-C motif chemokine ligand 22)
- CCL5 (C-C motif chemokine ligand 5)
- CD33 (CD33 molecule)
- CEACAM1 (CEA cell adhesion molecule 1)
- CENPN (centromere protein N)
- CFLAR (CASP8 and FADD like apoptosis regulator)
- CIB2 (calcium and integrin binding family member 2)
- CLCN7 (Cl-/H+ antiporter 7)
- CLPP (caseinolytic mitochondrial matrix peptidase proteolytic subunit)
- COPB2 (coat protein complex I subunit beta 2)
- CPNE6 (copine 6)
- CRYBB2P1 (crystallin beta B2 pseudogene 1)
- CSGALNACT2 (chondroitin sulfate N-acetylgalactosaminyltransferase 2)
- CSNK2A1 (casein kinase 2 alpha 1)
- CSPG4 (chondroitin sulfate proteoglycan 4)
- CTSD (cathepsin D)
- DHRS2 (dehydrogenase/reductase 2)
- DHRS9 (dehydrogenase/reductase 9)
- DLD (dihydrolipoamide dehydrogenase)
- DLEC1 (DLEC1 cilia and flagella associated protein)
- DYNLL1 (dynein light chain LC8-type 1)
- DYRK1B (dual specificity tyrosine phosphorylation regulated kinase 1B)
- EEF1D (eukaryotic translation elongation factor 1 delta)
- EHD1 (EH domain containing 1)
- ESRRA (estrogen related receptor alpha)
- ESS2 (ess-2 spliceosome associated protein)
- EVL (Enah/Vasp-like)
- FAM114A2 (family with sequence similarity 114 member A2)
- FBXW4P1 (F-box and WD repeat domain containing 4 pseudogene 1)
- FXYD5 (FXYD domain containing ion transport regulator 5)
- GABRA4 (gamma-aminobutyric acid type A receptor subunit alpha4)
- GGA1 (golgi associated, gamma adaptin ear containing, ARF binding protein 1)
- GLOD4 (glyoxalase domain containing 4)
- GRAMD1C (GRAM domain containing 1C)
- GYG2 (glycogenin 2)
- H2BC8 (H2B clustered histone 8)
- HAND2 (heart and neural crest derivatives expressed 2)
- HCG4 (HLA complex group 4)
- HROB (homologous recombination factor with OB-fold)
- IDH2 (isocitrate dehydrogenase (NADP(+)) 2)
- IPO13 (importin 13)
- LMF2 (lipase maturation factor 2)
- METRN (meteorin, glial cell differentiation regulator)
- MTERF3 (mitochondrial transcription termination factor 3)
- NOP14-AS1 (NOP14 antisense RNA 1)
- NT5DC2 (5'-nucleotidase domain containing 2)
- NTRK2 (neurotrophic receptor tyrosine kinase 2)
- PEBP1 (phosphatidylethanolamine binding protein 1)
- PIK3R3 (phosphoinositide-3-kinase regulatory subunit 3)
- PIK3R4 (phosphoinositide-3-kinase regulatory subunit 4)
- POU4F2 (POU class 4 homeobox 2)
- PPIE (peptidylprolyl isomerase E)
- RETREG2 (reticulophagy regulator family member 2)
- RFX5 (regulatory factor X5)
- TIMM17B (translocase of inner mitochondrial membrane 17B)
- TNFRSF4 (TNF receptor superfamily member 4)
- TRIB1 (tribbles pseudokinase 1)
- UBE2L6 (ubiquitin conjugating enzyme E2 L6)
- UFM1 (ubiquitin fold modifier 1)
- ZPBP (zona pellucida binding protein)
- ZSCAN12 (zinc finger and SCAN domain containing 12)
- ZYX (zyxin)
